Gene set: CPC020 VCAP 6H-medroxyprogesterone 17-acetate-10.0
Species: Homo sapiens
Database: Enrichr library LINCS L1000 Chem Pert
Set type: genes differentially expressed after treatment with a drug or compound
Resource: https://clue.io/

Up-regulated or higher (82):
AASS, PLS1, BCL11A, BAZ2A, BATF, AMDHD2, ITPR1, DICER1, CA12, MYOZ2, MKNK1, EZH1, EPS15, ISOC1, CRBN, RNF34, ZWILCH, BTG3, ME2, ECEL1, AHSP, TIPARP, APBB2, BTD, ARHGAP25,
ADH5, HAX1, PUDP, ABI2, ATXN7L1, ICAM1, DSG2, SIRT3, SORBS3, HLF, FBXL12, CYP2D6, GSTZ1, AAGAB, QKI, HLA-DRB6, IL16, PRB1, ARHGAP28, PCGF2, FOXF1, ARHGDIA, CCDC144A, PPIG, CFAP45,
APEH, GLI2, NCK2, ARID5B, SLCO5A1, RASGRF1, CD8B, SLC25A14, ATP11B, AURKA, COX7B, LGI1, HLA-F-AS1, CDK10, CYTH1, S100A13, ARFIP1, HESX1, NOTCH1, ZNF586, CORIN, ADRA2A, FRMD8, NUDT9, CPS1-IT1,
CALM1, ABL1, CAPRIN1, HBB, NAXD, ATP2A3, DDIT4

Down-regulated or lower (39):
- NPR2 (natriuretic peptide receptor 2)
- PLEKHH3 (pleckstrin homology, MyTH4 and FERM domain containing H3)
- ARL4A (ARF like GTPase 4A)
- HNRNPL (heterogeneous nuclear ribonucleoprotein L)
- RUNX3 (RUNX family transcription factor 3)
- LHX1 (LIM homeobox 1)
- TSLIG2 (tRNA splicing ligase complex subunit 2)
- NUDT7 (nudix hydrolase 7)
- UBR5 (ubiquitin protein ligase E3 component n-recognin 5)
- VARS1 (valyl-tRNA synthetase 1)
- G6PC2 (glucose-6-phosphatase catalytic subunit 2)
- DTNB (dystrobrevin beta)
- ATXN10 (ataxin 10)
- QTGAL (queuosine-tRNA galactosyltransferase)
- CD47 (CD47 molecule)
- SPTAN1 (spectrin alpha, non-erythrocytic 1)
- HTR3A (5-hydroxytryptamine receptor 3A)
- ETHE1 (ETHE1 persulfide dioxygenase)
- SPAG7 (sperm associated antigen 7)
- ALDH6A1 (aldehyde dehydrogenase 6 family member A1)
- CDKN2D (cyclin dependent kinase inhibitor 2D)
- SYNGR3 (synaptogyrin 3)
- RPN2 (ribophorin II)
- ICAM3 (intercellular adhesion molecule 3)
- SMNDC1 (survival motor neuron domain containing 1)
- TNIP1 (TNFAIP3 interacting protein 1)
- RGS10 (regulator of G protein signaling 10)
- AURKA (aurora kinase A)
- HLA-DRA (major histocompatibility complex, class II, DR alpha)
- GM2A (ganglioside GM2 activator)
- AKR1C1 (aldo-keto reductase family 1 member C1)
- DOP1A (DOP1 leucine zipper like protein A)
- ELOVL1 (ELOVL fatty acid elongase 1)
- SHB (SH2 domain containing adaptor protein B)
- ELAVL2 (ELAV like RNA binding protein 2)
- AKT1 (AKT serine/threonine kinase 1)
- ATG2B (autophagy related 2B)
- BHLHE40 (basic helix-loop-helix family member e40)
- EMC6 (ER membrane protein complex subunit 6)
